AZD-8055_HEC-1-A
Homo sapiens, Harmonizome dataset Tahoe Therapeutics Tahoe 100M Perturbation Atlas

AZD-8055 perturbation in HEC-1-A cell line (Tahoe Therapeutics)

Set type: drug perturbation
Association: gene-drug perturbation associations by differential expression of gene following drug perturbation
Measurement: gene expression by RNA-seq

Increased expression (100):
LAMC2 DCBLD2 GAPDH DSG2 PSD3 KRT7 LAMB3 AHNAK ASPH EEF2 APP NPM1 ZBTB20 ACTG1 HSP90AB1 CD44 RPS2 GOLGB1 HMGA2 ITGA2 IGF2BP2 ALCAM PABPC1 PLEC PATJ
MYH9 EIF1 SVIL SIPA1L3 CCND1 LRRFIP1 ANXA1 HSPA8 ANXA2 SPTBN1 DSPP MACF1 LDHA HMGA1 ATXN1 RACK1 TPM4 SMAD3 ITGA3 CREB5 SPTAN1 BBS9 HIVEP2 AKAP12 PPP1R15A
EEF1A1 ZFP36L1 SQSTM1 MYO1D SET CYSTM1 PHF3 ENO1 ABTB2 SEPTIN9 CANX MBNL2 FLNA IQGAP1 CTNNA1 CAPN2 RPL12 EIF4A2 MPRIP N4BP2L2 GULP1 PKM TTC3 LPP MACC1
LAMA4 EGFR CDCP1 EMP1 POTEF TRIM2 JMJD1C KRT19 SNX9 RPL5 VMP1 EREG VCAN ARIH1 MACROD2 RPL3 OPTN AHNAK2 NCEH1 LAMC1 FNIP1 SRGAP1 EZR AGAP1 MYADM

Decreased expression (100):
- HSPA5 (heat shock protein family A (Hsp70) member 5)
- RHEX (regulator of hemoglobinization and erythroid cell expansion)
- DIAPH3 (diaphanous related formin 3)
- TMSB10 (thymosin beta 10)
- HNRNPH1 (heterogeneous nuclear ribonucleoprotein H1)
- RPL35A (ribosomal protein L35a)
- RPS19 (ribosomal protein S19)
- PTMA (prothymosin alpha)
- RPLP1 (ribosomal protein lateral stalk subunit P1)
- SMC4 (structural maintenance of chromosomes 4)
- FTL (ferritin light chain)
- LUC7L3 (LUC7 like 3 pre-mRNA splicing factor)
- RBM25 (RNA binding motif protein 25)
- HMGB1 (high mobility group box 1)
- WSB1 (WD repeat and SOCS box containing 1)
- RNF145 (ring finger protein 145)
- RPLP2 (ribosomal protein lateral stalk subunit P2)
- DLG1 (discs large MAGUK scaffold protein 1)
- PNISR (PNN interacting serine and arginine rich protein)
- NUP58 (nucleoporin 58)
- HNRNPA2B1 (heterogeneous nuclear ribonucleoprotein A2/B1)
- ANLN (anillin, actin binding protein)
- SCD (stearoyl-CoA desaturase)
- KIF18B (kinesin family member 18B)
- HELLS (helicase, lymphoid specific)
- WDR45B (WD repeat domain 45B)
- GARS1 (glycyl-tRNA synthetase 1)
- RTN4 (reticulon 4)
- HP1BP3 (heterochromatin protein 1 binding protein 3)
- GSTP1 (glutathione S-transferase pi 1)
- IARS1 (isoleucyl-tRNA synthetase 1)
- TUBB4B (tubulin beta 4B class IVb)
- NUCKS1 (nuclear casein kinase and cyclin dependent kinase substrate 1)
- HSP90B1 (heat shock protein 90 beta family member 1)
- DDX17 (DEAD-box helicase 17)
- MYL12B (myosin light chain 12B)
- DEK (DEK proto-oncogene)
- RRM2 (ribonucleotide reductase regulatory subunit M2)
- IGFBP3 (insulin like growth factor binding protein 3)
- MIDEAS (mitotic deacetylase associated SANT domain protein)
- MKI67 (marker of proliferation Ki-67)
- HNRNPD (heterogeneous nuclear ribonucleoprotein D)
- PDE4D (phosphodiesterase 4D)
- TOP2A (DNA topoisomerase II alpha)
- GBE1 (1,4-alpha-glucan branching enzyme 1)
- IER3 (immediate early response 3)
- STT3B (STT3 oligosaccharyltransferase complex catalytic subunit B)
- NIBAN1 (niban apoptosis regulator 1)
- GAS2L3 (growth arrest specific 2 like 3)
- DSCAML1 (DS cell adhesion molecule like 1)
- BARD1 (BRCA1 associated RING domain 1)
- UBP1 (upstream binding protein 1)
- CPSF6 (cleavage and polyadenylation specific factor 6)
- VIM (vimentin)
- SUZ12 (SUZ12 polycomb repressive complex 2 subunit)
- PRKDC (protein kinase, DNA-activated, catalytic subunit)
- TSC22D2 (TSC22 domain family member 2)
- NEMF (nuclear export mediator factor)
- RRBP1 (ribosome binding protein 1)
- TUBB (tubulin beta class I)
- UQCRB (ubiquinol-cytochrome c reductase binding protein)
- FANCI (FA complementation group I)
- LAMA5 (laminin subunit alpha 5)
- NPR2 (natriuretic peptide receptor 2)
- CAMTA1 (calmodulin binding transcription activator 1)
- SREK1 (splicing regulatory glutamic acid and lysine rich protein 1)
- LIMCH1 (LIM and calponin homology domains 1)
- UBE2K (ubiquitin conjugating enzyme E2 K)
- SMC1A (structural maintenance of chromosomes 1A)
- TRAPPC10 (trafficking protein particle complex subunit 10)
- SEC61G (SEC61 translocon subunit gamma)
- ZRANB2 (zinc finger RANBP2-type containing 2)
- ACSL3 (acyl-CoA synthetase long chain family member 3)
- XPO7 (exportin 7)
- EIF5B (eukaryotic translation initiation factor 5B)
- FAM162A (family with sequence similarity 162 member A)
- R3HDM1 (R3H domain containing 1)
- PHLDB2 (pleckstrin homology like domain family B member 2)
- TAX1BP1 (Tax1 binding protein 1)
- SLC20A1 (solute carrier family 20 member 1)
- FOXK2 (forkhead box K2)
- PSMD1 (proteasome 26S subunit, non-ATPase 1)
- AGRN (agrin)
- XPO1 (exportin 1)
- XPO6 (exportin 6)
- EZH2 (enhancer of zeste 2 polycomb repressive complex 2 subunit)
- VTI1A (vesicle transport through interaction with t-SNAREs 1A)
- MT1X (metallothionein 1X)
- POLR2A (RNA polymerase II subunit A)
- UBE2D2 (ubiquitin conjugating enzyme E2 D2)
- NCAPD3 (non-SMC condensin II complex subunit D3)
- ATAD2 (ATPase family AAA domain containing 2)
- CAPZA1 (capping actin protein of muscle Z-line subunit alpha 1)
- DDX46 (DEAD-box helicase 46)
- BUB1 (BUB1 mitotic checkpoint serine/threonine kinase)
- PRDX1 (peroxiredoxin 1)
- LENG8 (leukocyte receptor cluster member 8)
- EIF4G3 (eukaryotic translation initiation factor 4 gamma 3)
- REV1 (REV1 DNA directed polymerase)
- BUB1B (BUB1 mitotic checkpoint serine/threonine kinase B)
